Satb1-Knockdown Dopaminergic Neurons Mid-Brain GSE70133 1
Mus musculus, Enrichr library RNAseq Automatic GEO Signatures Mouse

Study: GSE70133
Set type: genes differentially expressed between conditions of a GEO RNA-seq study

Up-regulated or higher (250):
Abhd4, Adcy3, Adora1, Aen, Aga, AI854703, Ak1, Akain1, Aldh4a1, Ankrd29, Ano3, Apaf1, Appl2, Arhgdib, Asb2, Asns, Atf7, Bcl2l11, Bhlhe41, Calb2, Casp3, Cbr4, Ccdc122, Ccdc40, Ccdc50,
Ccng1, Cd151, Cd24a, Cd302, Cdk19, Cdkn1a, Chac1, Chd1l, Chml, Chrnb4, Clca2, Clic4, Cnot8, Cox6b2, Cpeb2, Creb3l1, Cryab, Csrp1, Ctsd, Cyb5r2, Dcaf12, Dclre1a, Dcxr, Dennd2d, Desi1,
Desi2, Dgkg, Dglucy, Dhx33, Diaph1, Dmrtb1, Dnajc21, Dpf2, Dstn, Dusp18, Dusp22, Eaf1, Eed, Elovl5, Ephx1, Eps15, Exoc4, Faap20, Fam114a1, Fam124a, Fam135a, Fam163b, Fgf1, Fgl2, Foxn2,
Frmd4a, Frmd5, Fyco1, Gadl1, Gbp7, Gclc, Glt8d1, Gng12, Gnpda1, Greb1, Gstk1, Gstm4, Gstm6, Gsto1, Gtse1, Gxylt1, H1f2, H2-T23, H2ac19, H2bc4, H2bc6, H3c14, H3c15, Hadhb, Hapln4,
Hdac7, Hif1a, Hipk3, Hivep1, Hmox1, Ido2, Idua, Igf2r, Inka2, Itgb3, Jam2, Jmy, Kat6a, Kbtbd11, Klhl42, Lgals3bp, Lgals8, Lhpp, Lims1, Lipa, Lmo2, Lpin1, Lrrc24, Lyplal1, Map3k20,
MARC2, Mars1, Mblac2, Mc1r, Mcf2l, Mcur1, Mgmt, Minar2, Morc4, Mpp7, mt-Nd1, Mthfd2, N4bp2l1, Nacc2, Nars1, Nbas, Ncoa3, Ndel1, Nfat5, Nfatc3, Nmrk1, Nnmt, Npc2, Nptx1, Nrdc,
Nudt4, Nup62, Odc1, Osbpl5, Otub2, Oxct1, Pcgf5, Peg10, Pepd, Pex7, Phex, Phf10, Phgdh, Phlda3, Pierce1, Pim3, Pip4k2a, Plaat3, Plekha1, Plp1, Ppard, Ppfibp1, Pptc7, Prex1, Prmt2ip,
Prmt3, Proser2, Prox1, Psat1, Psg16, Psph, Ptbp3, Ptpdc1, Ptpn1, Pttg1, Pwwp4a, Pwwp4c, Qsox2, Rai14, Rap2b, Rcc2, Rffl, Rfk, Rgs4, Rhbdd1, Rimkla, Rnf114, Rnf166, S1pr3, Saysd1,
Sbk1, Scpep1, Sdc4, Septin2, Serinc5, Sesn2, Sh3bgrl2, Shc1, Slc16a2, Slc1a4, Slc25a36, Slc39a11, Slc3a2, Slc5a6, Slc7a1, Slc7a5, Smad3, Smpdl3a, Smug1, Snx13, Sparc, St3gal5, Stk32b, Stx17, Stxbp5,
Suclg2, Swap70, Taf13, Taf9b, Tcf7l2, Tdrd5, Thap7, Thtpa, Tmem229b, Tmem231, Tmem268, Tmem86a, Tnrc6c, Tpd52l1, Tpp1, Trp53inp1, Tyrp1, Ufd1, Wipf3, Yod1, Ypel2, Zfp174, Zfp365, Zmat3, Zyx

Down-regulated or lower (250):
Prpf40b, Aftph, Ipo9, Brd4, Mrpl32, Clta, Secisbp2l, Ppp3r1, Celf2, Spin1, Slc10a4, Fxyd7, Letmd1, Sgtb, Ola1, Kctd10, Spag9, Csrnp3, Scn2a, Rab3a, Ubap2, Pdk2, Plcb4, Cacna1a, Ttc5,
Rab7, Tcerg1, Ubap2l, Clip3, R3hdm4, Shank2, Vps29, Tbc1d7, Gnb2, Pdzd8, Ctnnd2, Dnal1, Tbc1d24, Ergic2, Gch1, Got2, Scyl2, Ppa2, 2310033P09Rik, Slc25a4, Prrg3, Arhgef17, Rab10, Slc25a16, Kcnn3,
Sec23a, Syt11, Shc2, Trim2, Chmp2b, Gbf1, Mgst3, Ube2n, Scamp1, Stx7, Slc4a3, Gm6565, Bet1l, Apbb1, Psmd6, Eif5a2, Vps33a, Mal2, Mindy2, Cdk5r2, Rad23a, Cops2, Ss18l1, Arpc4, Klc2,
Celf1, Ppp2r2c, Usp20, Pakap, Vamp2, Anapc4, Cadps2, Ppp5c, Mrpl37, Kpna2, Rgs7, Rab6b, Nsmf, Ppp1ca, Tubb2b, Me1, Glrx, Caskin1, Rcn2, Taf11, Map2k6, Sh3kbp1, Mapk9, Trmt10b, Usp10,
B3galt1, Xpo7, Cpne4, Erc2, Tbcb, Sat2, Prkcg, Cux2, Trim33, Prkar2a, Dnajb4, Cfap20, Rusc1, Map2k4, Tnpo3, Uhmk1, Satb1, Rcan2, Vsnl1, Higd2a, Marchf6, Tmod2, Rgs6, Tmem132b, Ankrd50,
Ybx1, Nudt11, Cdkl2, Dnajb1, Tomm70a, Ago2, Magee1, Scn3b, Rbms3, Ssx2ip, Gnaz, Rnf5, Gnao1, Rnf44, Psmb4, Mtif3, Tubb4b, Ntsr1, Saraf, Ranbp9, Cyria, Rab12, Cstf3, Kcnip3, Kpnb1,
2410004B18Rik, Cdc16, Celf3, Gnai1, Tubb2a, Rbfox2, Pou3f2, Agk, Itm2c, Epb41l1, Capn5, Rapgef2, Fgf13, Capzb, Rtn1, Asrgl1, Eid1, Tubb3, Eml4, Sfxn5, Cdv3, Capza1, Nlgn3, Mllt11, Fkbp1a,
Aldh1a7, Ube2v2, Ap2b1, Ccdc6, Gap43, Nrbp1, Pacrg, Twf1, Hnrnpdl, Suv39h1, Calm3, Actr1b, Nipsnap1, Atp1a1, Rnf181, Ddx54, Nrxn3, Cmas, Actr1a, Zmynd11, Arf5, Tceal5, Sra1, Ctdspl, Erc1,
Frs2, Cul4a, Snx6, Rgs2, Homer2, Fyttd1, Ndufa8, Yeats4, Wdr37, Cbx6, Clcn3, Pin1, Mxd4, Slc38a1, Vdac2, 2900026A02Rik, Bend4, Slmap, Tuba1a, Klhl1, Cactin, Ranbp3, Celf6, Eif2b1, Etv5,
Scai, Kcnd3, Rsrc1, Nemf, Strn4, Agps, Akt3, Wdr26, Ccdc25, Sec62, Cep43, Cep20, Aldh1a1, Ate1, Clgn, Tbc1d13, Syt1, Ssu72, Pgbd5, Dctn5, Celf5, Rims1, Psmg3, Usp22, Rab11a
